# BD-01-RI07_0.01uM

Organism: Homo sapiens
Source: Harmonizome dataset NIBR DRUG-seq U2OS MoA Box Gene Expression Profiles
Set type: drug perturbation
Association: gene-drug perturbation associations by differential expression of gene following drug perturbation
Measurement: gene expression by RNA-seq

Dose=0.01uM, Src kinase inhibitor PP2, Src Kinase Inhibitors targeting FYN, HCK, SRC (Novartis, 4878)

Increased expression (6):
- NT5DC2 (5'-nucleotidase domain containing 2)
- MYL6B (myosin light chain 6B)
- RACK1 (receptor for activated C kinase 1)
- YBX1 (Y-box binding protein 1)
- RPS3 (ribosomal protein S3)
- RPS16 (ribosomal protein S16)

Decreased expression (1):
COX6B1

Link: https://pubchem.ncbi.nlm.nih.gov/compound/4878
